# CLK3

Organism: Homo sapiens
Source: Harmonizome dataset LINCS L1000 CMAP CRISPR Knockout Consensus Signatures
Set type: gene perturbation
Association: gene-gene associations by differential expression of gene A following perturbation of gene B
Measurement: gene expression by L1000 assay

CDC-like kinase 3. This gene encodes a protein belonging to the serine/threonine type protein kinase family. This protein is a nuclear dual-specificity kinase that regulates the intranuclear distribution of the serine/arginine-rich (SR) family of splicing factors. Two transcript variants encoding different isoforms have been found for this gene. Related pseudogenes are located on chromosomes 1 and 9. [provided by RefSeq, Jul 2008] (NCBI Entrez Gene Database, 1198)

Increased expression (249):
XIC, ID3, SERPINB9, TFPI2, MDK, PGGHG, SIRT3, ISG20, H2AC6, CSTA, S100A7, MAGEA3, MAGEA1, PPBP, LGALS1, CDKN1A, TUBB2A, TRIB3, MAL, ASNS, CLU, FKBP11, FIS1, KRT13, ANXA2,
AIM2, KRT14, AKAP12, CRIP1, IFIT3, IGFBP2, BST2, IFITM2, MT2A, SERPINB2, GPRC5A, DNAJB9, BAMBI, SLC1A1, RHCG, TSC22D1, PTN, ADIRF, IFI27, TEX10, UCHL1, CRABP2, MAGEA12, H2BC5, PSMD10,
S100A2, ITGA3, CDK14, IFI44, ABCG2, ATF3, MXI1, FASN, CLDND1, PRPF4, TRIP6, ITM2C, NPEPL1, PWP1, RELB, EXT1, JCHAIN, SPRR3, NXT2, NQO1, ANXA2P2, FXR1, LBH, EIF2S3, BPGM,
MT1G, AP3S1, RUNX3, OASL, HSPA8, PPDPF, SYBU, MT1HL1, FGB, RGS3, RRAS2, MT1X, CXCL13, MAT2B, POLG2, ALDH5A1, SERPINB1, ATOX1, TRIM22, SP110, ODC1, HMOX1, SMURF2, CXCL8, PEG10,
CXCL5, DAD1, OGA, CAPNS1, TAGLN2, IL15, MZB1, ZYX, DMTF1, IFIT2, SPRY4, IL2RG, UBE2L6, GABRP, HOXC10, UPP1, SF3A2, SNHG32, TM4SF1, SGCE, DDIT3, LINC00623, PF4, BBLN, BLVRB,
TNFRSF1A, TNFSF10, GLRX5, SINHCAF, TRIP10, JPT1, POU2AF1, LTA4H, EIF3H, BTG3, PTGES, MMP11, EEF1D, ZNHIT1, MICA, MRPS16, MAP4K4, ZNF277, SLC4A1, PSMB8, ID1, MT1H, COX7A2L, BSG, DAXX,
HSPB1, H1-10, VAMP7, LGALS13, MAGEB2, IFT20, SUPV3L1, STXBP2, HSPA1A, BACE2, SHC1, SELL, POPDC3, SPRED2, BCL3, STK17A, FZD6, STC2, RAI14, CYP1B1, CD79A, HMGCS1, GJA1, ALDH3B2, DNAJC12,
TRIM16, SPIB, AGRN, GRINA, MIA, MMD, MNAT1, DUSP5, ATP5MC2, GALNT14, UFM1, DEFB1, CRCT1, R3HDM4, GPX1, CD27, ARPC1A, MAGEA4, RAB5B, IFI16, CD9, HILPDA, LYPD1, MTA1, HLA-DOB,
MT1E, RGS2, DALRD3, TNFRSF12A, CR2, AFF1, RFTN1, PI3, NCBP2, IFITM1, SSX1, RCAN1, IL1A, PGF, ISG15, LRRC17, ARMCX6, DYNLT3, C6orf62, LGALS3, PLIN3, VGF, TRIM21, YTHDF1, SSR4,
KLF12, BET1, SMOX, PFDN5, PNPLA2, TAF10, FOLR1, SH3TC1, ADD3, EIF3E, BIRC3, CYP1A1, MS4A1, NGFR, CNOT4, RRAD, CCNG2, CALR, ALCAM, DRC9, YPEL5, ETV4, IGBP1, PRR5

Decreased expression (250):
PCNA, RPS4Y1, PLA2G2A, LYZ, PCP4, MAP7, MFAP5, HS2ST1, PTGIS, TYMS, PLN, PHACTR2, BTBD3, LSM5, LGR5, FHL1, MS4A4A, ZW10, DPYSL3, PCLAF, PDLIM3, TGFBR3, MAP3K5, CD163, MYH11,
NUSAP1, MAF, EXPH5, MGP, MANSC1, KANK1, ACSL1, PDZRN3, SORBS1, AZGP1, GPX2, HLA-DQA1, A2M, C2CD5, TOX3, TACSTD2, ZMIZ1, VSIG4, ACTG2, SLC24A3, DHFR, DIXDC1, ANPEP, CPVL, DES,
TNFSF13B, C1QB, H2AX, NPM3, CEACAM6, CD36, KCND3, MFHAS1, DEGS1, KRT23, PTS, MPZL2, TFF3, SCG5, VNN1, ABHD2, TYROBP, ALOX5, FILIP1L, PMP22, ACKR3, CXCL14, NCAM1, GAS1, DCN,
GUCY1A1, S100P, MARCHF3, COL3A1, PLBD1, CD93, TPD52L1, CHN2, EPCAM, CTSH, AHR, INAVA, CD14, TMEM45A, EFNB2, TRIM44, GREM1, HSD17B6, ZWINT, IGFBP5, MT1M, KIF1B, TCN1, RTN2, ACTC1,
TSPYL5, NADK, HOPX, INSM1, RBPMS, MACF1, AKR1C2, CTPS1, IGF1, SRPRA, ICMT, REEP1, IDH2, MCM6, SERPINF1, RBL2, LYVE1, RHOBTB3, DMD, DKFZP586I1420, CLEC7A, F13A1, TMEM165, PAFAH1B1, LUM,
KIF14, PDPK1, TIMP3, PDLIM5, ASPN, EOGT, IMPA2, CDS1, TMEM47, CRYAB, ANOS1, PTGER4, AQP1, SMPDL3A, GATA6, PRC1, FGL2, NBPF10, SNX10, THBS1, KLHL23, LDB3, AKR1C1, MB, GNA11,
CCR1, SDC2, QPCT, SIDT2, CLEC2B, DLK1, LIMCH1, SLN, ARG1, AOC3, TAGLN, DUT, RNF128, IQGAP2, ADGRG6, SPOCK1, RASA4, GINS1, PLXNC1, MAP3K8, RNF130, FBXO21, RAB23, TRAPPC3, COBLL1,
CRISP3, PCYOX1, CCND2, CNN1, FEN1, RCAN2, PPP2R1B, ATP2A2, MCM4, NPY, STX3, ZNF91, QKI, PCSK1, TCTA, SNX7, LYPLA1, RDX, TMED5, DMXL2, ITGB2, WT1, EPB41L3, SULF1, ZBTB10,
SETD6, ABAT, CEL, ADCY9, TNNI2, GBP1, KLF5, KLHL41, CKM, CPE, MLXIP, MGLL, ADAP2, ADGRL2, COL15A1, ST6GALNAC5, RTN1, USP7, SAMSN1, LGR4, IRAK1, TPPP3, PLOD2, MECOM, MACROH2A1,
UBE4A, CCDC86, TNS3, MCM2, COX7A1, PRKDC, CAND2, HSD11B1, FBN1, NCAPD3, IL1R1, ESF1, NRCAM, FANCL, OSBPL1A, RET, ZNF106, PROM1, TMEM158, HLA-DPA1, ZBTB38, MYOT, LRP5, TLE4, TMEM230

Link: https://ncbi.nlm.nih.gov/gene/1198
